Organism: Homo sapiens
Source: Harmonizome dataset CMAP Signatures of Differentially Expressed Genes for Small Molecules
Set type: small molecule perturbation
Association: gene-small molecule associations by differential expression of gene following small molecule perturbation
Measurement: gene expression by microarray

Increased expression (98):
A1CF, ABL2, ADAMTS20, AGAP2, ANGEL2, APBA2, ARL4C, ASIC1, BCL11B, CCDC121, CD300A, CD53, CFAP45, CHRNA10, CHST2, CLBA1, CLEC4E, CYP4F8, DAGLA, DBF4B, DHODH, DNAJB12, DOCK5, EHBP1L1, FCMR,
FILIP1L, FLT4, FYB1, GDAP1, GFER, GPR183, GPRIN2, H3C1, HCAR3, HFE, HSPG2, IFT122, IGFBP5, IL22, IRS2, KCNJ5, KITLG, LMAN1, LOC57399, LOC647070, LTBP4, MCAM, MINK1, MYL4, NCOR2,
NIPAL2, NTNG1, NUP50, OLAH, ORAI2, PCDHA6, PHF20L1, POU6F2, PRKCI, PRKDC, PROS1, RAPSN, RASGRP2, RBMY2FP, RCAN3, RCBTB2, RNF125, RPL35A, RPL7, RSU1, SAMD4A, SCNN1A, SIGLEC6, SLC11A1, SLC25A30,
SLC25A37, SLC44A1, SLC9A8, SMARCA2, SMC1A, SOS2, SOX30, SSPN, STK3, SULT1B1, SYT5, TACR1, TAOK2, TMEM120B, TMEM63A, TMLHE, TMOD1, TONSL, TSPOAP1, WDTC1, ZMIZ2, ZNF428, ZSCAN26

Decreased expression (99):
ABHD17B, ABHD18, ADCY6, AGBL5, AP1B1, ATAD3A, AXIN1, BICRA, BMP4, BRINP3, CAMTA2, CAPG, CCDC85C, CCDC88C, CEBPA, CEMIP2, CEP97, CFD, CIC, CORO2A, CRLF1, CTDP1, CYP27B1, DDX54, DNAL4,
FAM131A, FOSL1, FPGS, FZD2, GATA6, GLS2, GPRASP1, HLA-DRB1, HPSE, IREB2, ITGA5, KAT2A, KDM5C, KYAT1, LHX6, LMCD1, LRFN4, LRRC14, LRRC8E, LY6D, LYPD1, MAP3K6, MAPKBP1, METTL2B, MFSD11,
MICB, MRNIP, MYO1E, NRSN2, OTUD3, PDK1, PELI1, PIGL, PIP5K1C, PLEKHM2, POLH, PTBP2, RAD54L2, RBL1, RECQL4, REEP4, RNF170, RPS17P5, RRP9, RUFY2, SCAI, SCD5, SEC61A2, SECISBP2, SFT2D2,
SH2B3, SIK1, SKA1, SLC35C1, SLC8B1, SNAPC2, TEP1, TESK1, TMEM127, TMEM62, TNFSF13, TNRC6B, TRAIP, TRMU, TRNAU1AP, TTLL1, TUT1, USP20, VPS39, WDCP, ZBTB3, ZBTB39, ZNF219, ZNF226

Set: atropine-7219
